Organism: Homo sapiens
Source: Enrichr library HDSigDB Human 2021
Set type: gene signatures collected for Huntington's disease research
Resource: https://www.hdinhd.org/

Genes (417):
ABHD17A, ABHD3, ABLIM2, ACSL3, ADAMTS2, ADCY2, ADGRG2, ADRA1D, AGT, AJAP1, AK4, AK4P3, ALDOC, ANKS1A, ANO2, APOE, AQP4, ARC, ARHGEF26, ARHGEF4, ARSG, ASPA, ASRGL1, ATP13A4, ATP1A2,
ATP1B1, ATP1B2, ATP1B3, B3GAT1, BAALC, BFSP2, BHLHE40, BHLHE41, BTBD17, C1QL1, C1QL3, C1QTNF4, CA2, CA5B, CABLES1, CABP1, CABP7, CACNA1G, CADM4, CALB1, CALB2, CALM1, CALN1, CAMK2A, CAMK2N1,
CAMKV, CARTPT, CBLN1, CCDC187, CCK, CCP110, CD24, CD81, CDH22, CDHR4, CHI3L1, CKB, CLDN11, CLMN, CLSTN2, CMTM5, CNIH3, CNP, COCH, COL11A2, CPLX2, CPNE4, CPNE6, CPNE9, CRH,
CRTAC1, CRYBA2, CSRP1, CST3, CTXND1, CXXC5, CYP46A1, CYP51A1, DBH, DBI, DBP, DBX2, DDN, DESI1, DIO2, DKK3, DLG4, DLGAP3, DMP1, DOC2A, DRC12, DUSP1, EDNRB, EFHD1, EFHD2,
ENHO, ENTPD2, EPOP, EPS8, ERBB3, ETNPPL, F3, FA2H, FABP5, FABP5P3, FADS1, FADS2, FAM181B, FAM53B, FARP1, FBXO2, FBXW7, FDPS, FGFR3, FGFRL1, FJX1, FRMD8, FRMD8P1, FZD1, GAL,
GAL3ST1, GAS7, GFAP, GJA1, GJB6, GJD2, GLS, GLTP, GLUL, GNA12, GNAS, GPAM, GPR139, GPR153, GPR26, GPR37L1, GPR88, GPRC5B, GRIA1, GRM4, GSG1L, H2BC10, H2BC11, H2BC21, H2BC4,
H2BC5, H2BC6, H2BC7, H2BC8, HBA1, HBA2, HBB, HBD, HEY1, HHIP, HMGCS1, HOMER3, HOXD1, HPCAL1, HRH3, HSD11B1, HTR1A, HTR1B, HTRA1, ID2, ID3, ID4, IER5L, IGFBP5, IGSF1,
IGSF21, IL1RAP, IL33, INSIG1, ITGB4, ITIH3, ITPKB, JOSD2, JUN, KAZN, KCNAB1, KCNC1, KCNC3, KCNG1, KCNG4, KCNH2, KCNH3, KCNIP2, KCNIP4, KCNJ10, KCNK13, KCNK9, KCNN2, KCNQ4, KCTD5,
KIAA0930, KIAA1217, KIRREL3, KIT, KLK6, LAMP5, LCAT, LFNG, LGI2, LGI4, LIX1, LRIG1, LRRC49, LXN, LYPD1, LYPD6, LZTS1, MAF, MAFA, MAFB, MAGT1, MAL, MDFI, MEGF11, METRN,
MGAT5B, MID1IP1, MIR124-1HG, MLC1, MLF2, MMD2, MMP15, MPV17L2, MSANTD3-TMEFF1, MSMO1, MT1X, MT2A, MTSS2, MYH7, MYO5B, MYOC, MYORG, NCS1, NDRG2, NECAB2, NECAB3, NEFL, NEFM, NELL1, NEURL1B,
NGEF, NGFR, NHSL1, NKAIN1, NKX6-2, NNAT, NPPC, NPTX1, NPTX2, NR2F6, NRCAM, NRGN, NRN1, NSG1, NTRK2, NTSR2, NXPH4, OLFM1, OLIG1, OPALIN, PADI2, PAQR6, PAQR7, PAQR8, PCDHAC1,
PCP4, PDLIM2, PDZD2, PENK, PER3, PEX5L, PGS1, PHKA1, PHKG1, PHOX2B, PHYHIPL, PITPNC1, PLA2G7, PLCXD2, PLEKHO2, PLLP, PLP1, PLPP3, PLS1, PMM1, POU4F1, PRDX6, PRKCD, PRNP, PROK1,
PRR18, PRSS35, PSD2, PTCH1, PTER, PTK2B, PTMS, PVALB, QKI, RASD1, RBFOX1, RBFOX3, RCN2, RCOR2, RGCC, RHOB, RHOG, RIDA, RIMKLA, RIMS4, RND2, RPH3A, RUNDC3A, S1PR1, SCD,
SCN1B, SCN3A, SCN4B, SCRT1, SCRT2, SDC4, SEMA7A, SEPTIN2, SERPINB1, SFXN5, SH3PXD2B, SHISAL1, SLAIN1, SLC14A1, SLC18A2, SLC1A2, SLC24A3, SLC24A4, SLC25A18, SLC39A12, SLC3A2, SLC4A4, SLC6A1, SLC6A11, SLC6A2,
SLC6A4, SLC6A5, SLC6A9, SLC7A10, SLC7A11, SMOC2, SMOX, SMPD3, SMYD1, SNAP25, SORCS2, SORT1, SPARC, SPARCL1, SPHKAP, SPP1, SQLE, SSBP3, SST, ST3GAL1, ST3GAL4, STAC, STK39, STMN1, STOML3,
STUM, SV2B, SYT3, SYT7, TAC3, TEF, TESC, TH, THEM4, THEM6, TLCD1, TLE5, TMEFF1, TMEM229A, TMEM47, TMOD1, TMT1A, TPBGL, TPH2, TPRKB, TRH, TRIL, TRIM8, TSPAN2, TST,
TTYH1, TTYH3, TYRO3, UBA52, UGT8, USP29, USP53, VSTM2B, VSTM2L, VSTM4, VWA1, WHRN, WNT7A, YPEL5, ZBTB40, ZMIZ2, ZMYND8

Set: Genes Down-Regulated In Inferior Olive Of 12 Week Old Atxn1[154Q/2Q] Vs WT GSE122099
Study: GSE122099
